# LJP007 A549 24H-vandetanib-3.33

Organism: Homo sapiens
Source: Enrichr library LINCS L1000 Chem Pert
Set type: genes differentially expressed after treatment with a drug or compound
Resource: https://clue.io/

Up-regulated or higher (3):
BLNK, F13A1, FADS1

Down-regulated or lower (8):
DUSP6, CXCL8, CCL2, CD93, CTTN, SYNJ2, AKAP12, TM4SF1
